# BG-1028

Organism: Homo sapiens
Source: Enrichr library LINCS L1000 Chem Pert Consensus Sigs
Set type: genes differentially expressed after treatment with a drug or compound
Resource: https://maayanlab.cloud/sigcom-lincs/#/Download

Up-regulated or higher (246):
FOS, CEMIP, GCDH, TACSTD2, MCM10, NCAPH, FXYD2, ELF5, ETHE1, CD9, ATP6V1D, MAGEA4, PTGER4, LDHB, TSPYL4, NEFH, SLC1A1, SUPV3L1, HSP90AA1, CITED2, HPCAL1, SMYD3, NELL2, MCAM, GNAS,
CCN2, SLC6A15, LPIN1, NGFR, RAD9A, SPRED2, AGTPBP1, CD40, AMDHD2, CHGB, KIF3A, ABCA2, LTBP4, IFI44, DNTT, ANGPT1, LGALS3BP, KIF14, NCAPD3, EHD3, CD1E, CD79A, BLNK, NCAPD2, CTSZ,
GPR137B, CCN1, KIF23, NFATC3, FTSJ3, ISOC2, COL4A3, IGLL1, ELOVL4, CDC6, MAGEA3, MICB, EPB41L2, INHBA, RBM34, USP20, BLVRA, FOXC1, ALAS1, BTBD3, AURKB, HSPA1A, KRT7, RPS6KA1, ACAA1,
SPINK1, HSD11B1, HIP1R, IDH3A, CDK5RAP3, ADGRG2, SDHD, GATA6, LAMP3, LTF, APLP2, ATG2A, HSPH1, NDRG1, VNN1, GOT1, TFAM, STX1A, TRAPPC4, HOOK2, ADO, SNAPC1, NPEPL1, SNX7, MAGEA6,
HOXC10, BCAP31, SOBP, SGPP1, CXCL1, DGKZ, CTSW, GTF2H4, PRKCA, SIX1, RTN3, RTN2, ADA, HPRT1, GLG1, SC5D, STUB1, ACAD8, NLRP2, GNA11, STIP1, RNF128, NEU1, MKI67, FGD6,
NDC80, NAPA, NRBF2, NOSIP, CHI3L1, SLC25A4, CRP, PALLD, SRD5A1, E2F8, MICALL2, NEK7, MGP, RRBP1, INSIG1, HOXC6, PCDH9, SIX2, SLC9A6, LIMA1, VAMP1, MMP7, CEP55, AKAP11, MTRR,
FZD2, CHEK1, RRAGD, OGDHL, MMP1, RADX, MELK, ALDH1A2, ATP6V1H, KCTD5, CCND3, DHRS2, TOP2A, JAK1, ZNF22, MZB1, MAPRE2, WASHC4, SLC46A3, GPD1L, SMC1A, STAT1, CCDC28A, WASF1, SDHA,
KLK11, CSRP2, MPP1, ACOT7, SORL1, HSD17B12, HMG20B, SHB, ATXN7L3B, NDRG4, CHUK, PRSS21, BCL7A, MCOLN1, BGN, MAGED1, EPHA3, ETV5, SMAD7, FBP1, ADGRL2, ALDOC, GOLGA7, DSCC1, TECR,
LPCAT4, OAT, DNAJB1, ASS1, GRHPR, PAPSS1, MYO1D, CA2, SLBP, ATAD2, POLG2, VAT1, COMP, SCPEP1, EFR3A, CXCL5, PDCD6, ACP5, TENT4A, EXO1, HYOU1, TMEM243, G0S2, MDH1, GATM,
EGR2, MAGEA1, NIT1, ZNF185, ZDHHC13, PRDX2, MAGEA12, ELP1, NUSAP1, UBQLN2, KCTD12, DLD, HLA-DQA1, SOAT1, IDI1, MAGEB2, PLA2G15, SKP2, P2RX5, MLF2, CLTA

Down-regulated or lower (249):
OPHN1, KRT5, CX3CR1, ABCC1, RCN1, CYBRD1, KRT6B, LMO3, ANG, RNASE1, PPP1R8, ESR1, TUBB6, CLIC2, PYCARD, DNAJA3, AREG, SCD5, COMT, AP1S2, PLXNC1, ZHX2, JAM2, ZNF160, STOM,
PER2, SPARCL1, KCNJ2, CLU, FST, MARCKS, CDKN1B, HSPB1, CDH6, PCSK6, NUP50, SELENOP, ID4, DUSP3, TRIM24, ULK2, THBS1, GASK1B, TPM1, RBX1, APOLD1, C3, ZNF721, PTPRD, GBE1,
SPATS2L, MYOF, HNMT, COLEC12, CAV1, DPYSL3, FRZB, MTA1, PRSS23, SSPN, DACH1, LST1, EMP3, BEX1, CEBPD, MAPK6, PLPP1, HPGDS, ABCC4, IFITM1, KCNE4, NXT1, NRIP1, ALDH1A1, ERGIC3,
PELI2, MLLT11, F3, IDO1, NQO1, DLG5, CD93, MS4A4A, MANSC1, ENTPD1, CHL1, FN1, AGTR1, RNASE6, XBP1, S100A2, NANOG, SCAND1, RIPK2, BAG2, MLPH, TFPI2, DENND5A, GPR183, MGST2,
LRIG1, CST3, C3AR1, ADAMTS5, SEMA6A, MAP3K8, RNASE2, GUCY1B1, RSBN1, CEACAM6, LAPTM4B, EGLN3, TMEM47, KLF4, TNFAIP6, MT1M, TGFB1I1, MS4A12, MCTP1, MICAL2, COL4A5, SLC16A1, S100A8, UCHL1, P2RY14,
MFAP5, SYBU, MYC, GULP1, KLHL23, AQP1, BTG3, IL15RA, MS4A6A, TNC, SLC4A4, CD163, ISG20, CDK2AP1, RBP1, UGDH, TFPI, HOPX, GZMB, FCGBP, SERPINA1, GPX2, ACKR3, CDH1, FPR1,
GNG11, ARHGEF2, GNG4, CLEC3B, NEK3, RASSF2, CAPN2, SPRR1A, GIMAP6, TSPAN4, TMT1A, AKR1C1, TCIM, COL1A2, GUCY1A1, CDC42SE1, AK4, DCHS1, SNRPG, KEAP1, VCAN, NACC2, UBE2E1, HNRNPH1, ELOVL5,
CLEC7A, SAMSN1, CBS, GADD45G, MT1E, PLPPR4, UBE2E3, HSD11B2, DCLK1, AKR1C3, PIR, SPRR1B, RIPOR2, PON2, GPX1, TP53I3, STEAP1, F13A1, WEE1, NETO2, TSC22D3, SLC26A3, DIP2A, MAFB, TGFBI,
GDF15, ZNF512B, PTX3, SAT1, SCO2, SERPINB2, SLC39A8, IL6R, LOX, TLK1, EREG, ZBTB38, STC2, GLUL, BASP1, RGS1, CDC42, CRIP2, WSB1, NAMPT, FTH1, CREBBP, SH3BGR, ADIRF, NDUFA6,
MT1F, BMPR1B, SLC7A11, KRT6A, DDIT4, GRIA2, ZNF274, SOX17, LAMC1, DDX21, ARF6, CLEC2B, KANK1, TOX3, S100A9, KHDRBS3, PRR11, MEIS1, GSAP, ATP2B4, ALDH3A1, PF4, AKR1C2, PTPRN2
